Organism: Homo sapiens
Source: Harmonizome dataset Carcinogenome Chemical Perturbation Carcinogenicity Signatures
Set type: small molecule perturbation
Association: gene-small molecule perturbation associations by differential expression of gene following small molecule perturbation
Measurement: gene expression by L1000 assay

Increased expression (101):
ABHD4 HMOX1 CNPY3 TXNRD1 TIMP2 MCOLN1 LRP10 CDPF1 CBR1 SQSTM1 H2BC12 CTSL FOSL1 KLHL21 DHX29 LCN2 ALAS1 ABCB6 UGDH MVP P4HA2 CGRRF1 AMDHD2 ANO10 TMEM50A
GTF2E2 KEAP1 VAT1 ADI1 CTNNAL1 ADGRE5 CHN1 BACE2 NPC1 PSMD2 DNAJB2 BCAP31 SNAP25 SLC3A2 SYNE2 GSTZ1 TXNL4B RALB ECD TATDN2 ATP6V0B RAB21 SLC35A3 FOXO4 RNASE7
TMEM109 PSMD14 PPARG BAG2 MFSD1 STXBP1 MCUR1 ATP6V1H ABL1 ZMPSTE24 GBA1 PHKA1 GFOD1 BLCAP ATP6V1D OSGIN1 SLC4A1AP ELF4 FASTKD5 RAB5IF KDM3A RMC1 MAP1LC3B JUN PGRMC1
CTSA AURKA DNTTIP2 LOC124907782 BAG3 NOSIP TBCC PCK2 TDP2 RRAGA DUSP3 GPC1 PRR15L GHITM NRBP1 PELO CARMIL1 GARRE1 COTL1 EMC3 NOL3 MAPKAPK2 BIRC2 RRAGC CDC25B
ETS1

Decreased expression (120):
PCCB, COG2, FIS1, NISCH, FGFR4, TRAP1, ISOC1, INTS3, NUP85, TOP2A, SLC5A6, C2CD5, PECR, LDHD, B4GAT1, TLCD3A, HERPUD1, C5, PLCB3, TIMM9, NFKBIA, ETFB, HMGCR, PAFAH1B3, DNMT1,
HMGA2, PCBD1, CCP110, RPS4Y1, OXA1L, HMGCS1, ST6GALNAC2, HADH, MRPS7, CDK1, ENOPH1, LBR, TSPAN4, PGM1, TMED10, GDPD5, STMN1, UBE3C, PXMP2, NT5DC2, NRIP1, SUMO4, NEK4, S100A4, DUSP6,
TCL1B, PNKP, AZGP1, MRPL19, AGL, SUCLA2, PDHB, AKR7A2, DDB2, ZW10, ERO1A, CILP, EDN1, MMS19, SPDEF, GET1, POLR2I, RAP1GAP2, IGF2, MRPL58, STK25, COG7, CIRBP, XYLT1, ASGR1,
CCNA2, SPTAN1, MTERF3, ITIH3, DUSP11, MYB, NOP53, PSME2, AKAP8, GFPT1, DECR1, LLGL2, PSRC1, SGMS1, ITGB1BP1, LZTR1, CDK4, DOK7, EGF, NDUFS3, LRIG1, COL3A1, TTYH1, CD300C, MAPK13,
PLS1, NRTN, PYGL, NNT, DIXDC1, FOS, ADH1A, ZNF692, SLC29A2, UCKL1, GTF2F2, ABCD3, FGL1, ARMCX2, DCN, DPH2, AHCY, GYG2, NAT9, PEG3

Gene set: CRCGN013_HEPG2_24H:G17
withaferin-a 1.25 um perturbation at 24 h in HEPG2 (Carcinogenome)
